# GSE123638,GSE123639 0 V 1 BORTEZOMIB HUMAN

Organism: Homo sapiens
Source: Enrichr library RummaGEO DrugPerturbations 2025
Set type: genes differentially expressed after treatment with a drug or compound
Resource: https://rummageo.com/

Up-regulated or higher (802):
VAT1, HINT1, MCTS1, GATD3, SLC38A1, ADI1, TIMMDC1, TNK2, TMPRSS11E, RAB25, TDRKH, SEMA3E, AFF1, TOP2B, SPATS2, PLEC, VAV3, EIF2AK1, OPA3, GSR, SLC2A1, THRAP3, ALDH3A2, DLGAP3, KRT19,
TMEM175, ACAD8, MCF2L, ERP29, HMGCL, NFIA, PSMB6, NAA20, FLYWCH1, TFG, COL9A3, PLEKHH3, FBXW2, ABCA12, PSMB5, NUDT5, TMEM59, BCL9L, EEF1A2, DSTN, SHISA2, ARHGEF12, ATP9A, KCNK2, GPX3,
EGLN2, ENTPD5, CDC42SE1, SSH3, ACADVL, FMN1, C5orf15, PGR, PSMB1, BRWD1, XBP1, SPTBN2, PMPCB, ATP6V0A1, MTIF3, CD24, ARHGAP35, CHD7, STAT1, DDIT3, KIF21A, TP53I3, ANXA7, PTEN, SFTPA2,
SCPEP1, NLRP1, DNM1L, NTN4, MRPS35, GPHN, LDHD, COG4, CPSF2, MLPH, MYO18A, RNF20, LRATD2, BLNK, NDUFAB1, LYPD6B, DNAJC5, NHSL3, PIGQ, PTPRJ, GARS1, LMNA, PITPNM1, CAPN1, PATJ,
EEA1, UBE4B, UTRN, SNX2, FLOT1, KDM4B, APMAP, CCDC90B, UQCRC2, MAN2B1, SNX19, INTS6, HMOX1, MUC1, ETFA, ZNF233, SLC40A1, XPC, VPS13B, ACCS, SLC5A6, OBSCN, KTN1, MDH1, SORT1,
MPPE1, SLC35B2, NECTIN4, DDX46, TRPT1, CUL4B, NLN, C17orf58, KLHDC3, PROM2, ATIC, TBCD, C2CD2, PTPRF, KLHL9, CAND1, SMARCA1, FBXW11, BLTP3A, ECI2, CLCN3, PHACTR2, ACO2, BPNT1, ANKRD17,
PLAAT3, TOMM70, CHURC1, HMGN1, MCCC2, PEBP1, ARRDC1, TBL1X, PRLR, SNX14, ATP6V1A, PAFAH1B1, RUVBL1, PLEKHA6, TTC39A, ANK3, SCFD1, RNF14, TMEM205, RAB17, ZNF687, CNDP2, PLOD2, TBCE, RETREG1,
PYGL, SELENOH, GLYAT, LIMA1, ATP5F1B, B4GALNT1, MGST1, GTPBP2, MTA3, CHD3, LRRC8D, RHBDF1, PPIL2, ZBTB7B, AIFM1, IRF3, NDUFV1, PACS1, HADHA, ABCB6, TFAP2A, TTC3, MBOAT1, ADAM9, CDKN2B,
RNF213, TBL1XR1, SHANK2, RNF130, EIF3M, B4GALT1, INPPL1, ROM1, MGAT4B, KYNU, TENM3, NDUFB5, ABCA7, EHF, SHC1, SLC9A7, BLTP2, SH3GLB2, CMAS, RANBP9, CHEK2, MTHFR, KCTD3, TAC4, TTC14,
SNX10, ALDH1L2, SLC25A36, FAM131A, RNF24, NUMA1, IQANK1, PDZD2, ZNF512B, HSP90B1, TSEN15, IFT88, PRKDC, ATP5PB, MRPS16, EML3, PLK1, SLC26A1, RMND5B, ARHGAP29, INO80B, MOGS, ACTR1A, BZW2, PPP1R11,
HOXC10, ATG2B, HLTF, MAGED2, SPIRE1, B3GALNT2, COASY, MYG1, WNK1, PTK7, SATB1, CBR1, TBC1D5, SRFBP1, AP2M1, CALM2, CHLSN, VEGFA, RAB6A, FYCO1, DMTF1, THSD4, PSMA1, ADAP1, TPGS2,
EXOC5, GTF2IRD1, SLC38A2, TMC6, AP3B1, SELENOP, EPB41L3, GABARAP, NAA40, PPP1R9B, IDE, MSRB1, RMDN1, UBXN4, INTS8, TUBB, MED13L, SLC48A1, EGF, SLC35A3, HIBADH, MACIR, DDX17, GAREM1, PERP,
RHPN1, USP5, MAZ, BICDL1, AJUBA, PLA2G12A, CNOT12, ARF3, NIBAN2, RBBP8NL, ABCC1, GNPTAB, LAMC1, SNX29, PFN2, SNX1, PLXNB2, TM7SF2, NCKAP1, TM9SF3, RTN3, ROBO1, TBK1, BNIPL, MAL2,
TMEM106B, LRBA, NTPCR, SLC35E3, LDHA, SHTN1, GRHL2, MICU1, IRF2BPL, MLLT11, FOXA1, EEIG1, TM7SF3, THRB, PFKM, GDAP1, ADD3, ISCU, TBC1D16, UBR3, MYH14, RNFT1, TACC2, METAP1, MLH1,
VASP, EFR3A, GATA3, MYORG, TACSTD2, ALDH4A1, CARD14, PCYT1B, TP53I11, HNRNPR, MTCH2, ACOT13, SLC39A9, IGFBP2, VCP, ATP5F1A, GNG12, TMEM184A, LLGL2, CLDN1, MPLKIP, IMMT, GTF3A, THYN1, SACK1H,
MAP3K2, CTSB, IGSF3, UNC13D, ALAD, SEC24C, TMEM245, FYTTD1, ANKRD22, RAB10, CALCOCO2, NHERF1, ERBB2, CHML, PPP2R2C, INTS10, CORO1B, ZRANB2, PKM, ERBB3, PHF21A, PIK3R1, RNASEH2A, WDR6, ASAH1,
ELAPOR2, NINJ1, NEK1, ARSJ, PSMA4, CBR3, NFE2L1, CPT1A, SCRN1, PHLDB1, BDH1, ATG5, TKT, LRP11, SLC25A29, GSN, IDH1, USP25, PJA2, ARHGAP39, PIR, PLA2G4A, SYNJ2BP, FNDC3B, PPP3CA,
CCDC125, AMOTL2, DDR1, DAG1, PKN2, RUSC2, ARV1, ERC1, PSMD1, NCOA2, ORC3, TTLL7, ZMYM3, TLE1, NCAM2, NIBAN1, RYR1, DERA, ADGRG6, ARHGAP32, ATP1B1, DBNL, POLD4, BAG2, XPOT,
DHX32, PARP4, NEBL, HNRNPC, OXSM, MID1IP1, FAM217B, MGP, PARP1, GYG1, PSMB2, TIPRL, RBCK1, RNF187, ESRP1, NPRL3, OSTF1, TJP2, CHD1L, HUWE1, EIF4B, SUMF2, GNPAT, EIF4EBP1, AP2B1,
ALCAM, MYCBP2, LMNB2, GK, FAM114A2, KDM7A, NDRG3, METTL23, TMEM230, TBC1D4, CDK1, SQSTM1, QPRT, COQ4, UCHL1, PHF1, LURAP1L, ADGRG1, YAP1, OGFOD2, VPS29, L3HYPDH, NIT2, REXO2, SLC29A2,
RBL2, NMRK1, ZNRF1, STC2, BBS4, MBTPS1, AARS1, SLC44A2, LOC102724560, KAT2B, CMTM4, MAPRE2, DNAJA3, MRPL24, LASP1, HTATIP2, S100A9, UBE4A, DLAT, ZDHHC5, RGL2, TNFRSF1A, SEMA4A, MMS19, SDHC,
ARHGDIA, SYTL2, HSD17B4, GPR107, PSMA5, UCK2, WWP1, NDUFS2, PSMD11, CYP1B1, PTGES2, WWC3, CLTC, KLHDC2, TNRC18, TARS1, CKAP5, G6PC3, PRKCH, CEP126, ITPR2, ERMP1, SLC50A1, RABGAP1, SLC27A4,
DKK1, SKIC3, CUTC, TFAP2C, SBNO2, EFNA1, SARS1, SLC10A7, LMLN, MDH2, NDUFS1, ANXA6, PPL, VPS26B, ABCC5, USP13, EXOC4, POT1, PRKCSH, AP1M2, AGRN, RNF223, SLC25A46, ARRB1, SEPTIN11,
KMO, REST, AKAP9, NACC2, GNB1, SGSM2, GREB1, MYO1E, PCYT1A, YTHDC2, SLC44A1, AHNAK, TMEM45B, CCPG1, RPS6KC1, MACROH2A1, PLPP2, BSCL2, KCTD20, TMEM223, TMEM144, EFEMP1, MAPRE3, SRP72, UBL3,
GALNT2, LETMD1, NBDY, FOXN3, ATP2B1, NME3, NRDC, MCCC1, CLDN7, MAP3K1, LMBRD2, JOSD2, STT3B, SMIM44, PRDX5, GSE1, THAP5, IARS2, PCK2, RHOV, ARHGAP12, TMEM167A, SOAT1, PTTG1IP, MBNL2,
DARS2, COQ6, REEP5, HSPA5, VWA5A, RFFL, SLC7A11, NUDT12, ESRP2, SUOX, SELENOT, KDELR2, DSPP, MRPL19, MYO1B, DELE1, EFHC1, NUDT22, KIAA0586, RHOC, AGR2, TRAPPC11, VPS13C, CLDN3, EZR,
DENND11, PGCKA1, NIT1, PABPC1L, AGPAT1, P2RY2, NIPSNAP3A, TMBIM4, COQ8B, GFM1, IRS1, ADAM15, COX14, GPD1L, DDX1, SPTSSB, PALM3, SMIM20, SLC30A6, FAM120A, CTNND1, POGLUT3, ARTN, GCSH, CARD16,
TRAPPC9, VEPH1, SLC2A11, HDGF, CCSER2, TOP2A, LONP2, COX7C, CGN, PSMA6, CMPK1, AK1, STAU2, SLC1A5, STEAP1, PEX2, WARS1, AGAP1, SLC38A10, TRPS1, PYGB, NEURL1B, RAB20, PREPL, WASHC3,
CASP4, GOLM2, IGSF9, OSGIN2, PHKB, ABCA2, PCDHGA10, AFF3, KIAA1217, THBS3, TAX1BP1, PTGES, KIAA0319L, SLC25A20, DPAGT1, ELL3, ATM, CAPZA1, PSAT1, SLC26A2, SLC7A8, P2RY6, GBA1, DCAF16, PSMD4,
BBX, EMC2, CPVL, CLNS1A, EPN3, AHR, SLC35F6, NXPE3, BCKDHB, SNX17, IARS1, WASHC4, TMEM86A, CERK, TSPAN15, TRIB3, PCDH1, IL1R1, SNCG, LOC112694756, MFSD11, ARFGEF3, ANP32A, CTDSP2, DYNC1H1,
PCCA, CEP170, RABEP1, EID1, ASNS, MAN1B1, KDM5B, ARFGEF1, SMARCD2, GRHL3, TRPM4, CPT2, LMCD1, LHFPL2, TAOK3, JAK1, SLC46A3, VMP1, HP1BP3, MAPK9, HFE, TXNDC9, ARHGAP18, AASDHPPT, BLVRB,
SIDT2, CUL9, DCAF8, RYK, MYOF, TPD52L1, LRP8, CTSD, MAN1A2, NBEAL2, NQO2, CISD1, MIMS2, PCLO, TTC8, CREBZF, COX15, VDR, HILPDA, ATXN2, ESYT2, LARS1, VIPAS39, NLGN4X, SEMA3C,
ELF5, TBC1D3D

Down-regulated or lower (1509):
POLR1E, EML1, B3GNT2, BAZ1A, ERLIN1, ZNF35, APLP2, ADPGK, DOHH, HSPA2, SESN2, ATG16L1, PCBP4, HMGN2, PAPOLA, NFYB, ZNF556, ZNF646, YTHDF3, SF3A1, UBASH3B, ATP6V1G1, CHORDC1, RNMT, RRN3,
NUCB1, CDK2, RALY, ATP6V0C, DDX51, GPSM1, STK4, HSPA1L, ANK1, EZH2, RPS29, BAG5, TMED7-TICAM2, PDLIM7, CHRNA5, DAPP1, CAMSAP2, CRYAB, RPL26, CHMP4B, INSIG1, TRPV3, ACOT9, RPLP0, ARPC4-TTLL3,
CRABP2, SLPI, POLR2E, CENPQ, TLCD3A, RACGAP1, GDNF, KPNA7, MTBP, SLC25A21, HNRNPH1, HACD3, OSBPL1A, EHBP1, RLIG1, KPNA4, SLC12A7, ACTN1, EIF5A2, RPL17-C18orf32, SNX5, MRPL18, RAN, DDX54, KCTD10,
RPL11, UFM1, RABGGTB, TAF7, NDRG1, CFAP20, SMG5, ZGRF1, TFB2M, DCP1A, GPATCH11, HNRNPA1, RLF, ZYX, SNX16, MEX3D, AKAP8, LMNB2, FBXL3, ZNF525, TAF13, ST13, MIMS1, PVR, HSPA4,
RPS28, PHLDA2, EIF6, KPNA2, SURF4, CSTF3, LRRC59, YY1AP1, PHKG2, YRDC, MTPAP, MED21, RPS4X, VCL, PABPN1, PDCL, UPF3B, MED6, GABPB2, RPS18, RBAK-RBAKDN, NOLC1, NHLH1, PLEKHM2, NCALD,
TTYH3, ULBP2, DAZAP2, RPS9, HBP1, GINS3, MAP7, PSMD2, INHBA, MAPKAPK5, CPEB4, RPL23A, TNFAIP3, DHX30, CWC25, IPO5, ZNF14, LYAR, AK6, TFDP1, ZNF431, SUB1, SRSF7, C6orf132, CALU,
RBM14-RBM4, SAP18, FOSL2, KANK2, AKAP8L, SRSF5, CAPN2, PEA15, TOR1AIP1, DST, YBX1, STX16, DAGLB, TBX3, H2AZ2, RNPS1, SSRP1, TNIP2, PCNA, SLC22A5, C3orf52, TMBIM6, SUPT5H, ACOT7, UBE2D1,
SMARCD1, PSME3, PPP6R1, SIN3B, PRMT1, CTNNAL1, DHX38, YBX3, RPL4, DENND2B, CEBPZ, KHDC4, STC1, TTC7B, GNA11, GPCPD1, CSRNP1, CEMIP2, TPT1, TRMT6, ADNP, COL6A2, LIN52, CBL, EEF1A1,
KIAA1191, TCOF1, HUNK, ZCCHC17, ATG14, LGMN, RPLP2, SAR1A, ACHE, DUSP5, PHRF1, EPHA2, TPM3, FAM32A, POLE, POLR1F, ZCCHC3, DEK, RPL18, SH3BP5L, RPL37A, MAFK, VPS37B, RPL27A, SPDL1,
UAP1, KIF5A, SLC5A3, FUBP1, SLC20A1, KIF23, GGH, TCAP, TMEM97, MED26, ZBTB35, USP1, TRIP13, COPS3, KLHL21, GAS2L3, TFAM, LIPG, DTL, LPCAT1, PIK3C2A, ARHGAP42, PLCXD2, ZPR1, IL7R,
CREM, MCM3, VDAC2, ILF3, MAT2A, LRRC4C, MTF2, ZNF701, ZBTB34, FADS2, CDC25A, TRIB1, RPL3, RAD9A, EIF4H, ERC2, UBE2N, NOP53, RBM12, C1orf52, TNFRSF12A, MYO5B, BUB1B, SNIP1, CDPF1,
COLEC11, SYT12, SYNCRIP, MRPS6, CLIC5, TMEM50B, THBD, FANCA, PRELID1, RELT, PRRG4, EIF4A1, SCML2, HNRNPM, PARD6B, BCL11B, VDAC3, NCAPD3, RPUSD4, RAB21, LMTK2, P4HA2, HSPA4L, ARL8A, RNF149,
IQGAP3, RIOK3, RPL28, EIF1, HYOU1, RPS21, AP3M2, MORF4L2, THAP12, ATAD3B, H3-3B, ETF1, ZNF551, YTHDF2, SRRM1, YTHDC1, UBE2B, EPPK1, PHF14, EEF2, LZTFL1, UBN2, METAP2, PSMC3IP, GOLT1B,
AHCTF1, MCU, SPOCK1, WDR47, CACNB4, ARF1, RPL13A, PAQR3, RPL31, ZNF426, KIF14, MYL12A, AKAP17A, ZNF267, LRRC57, URGCP, CCT6A, FUBP3, RPS6KB1, ARL6IP1, RPS12, PAXIP1, SF1, SBDS, NPR2,
PNRC2, PCBP1, KLHL11, F3, E2F1, BMS1, FOSL1, MICAL2, TPD52L2, ENC1, REXO2, CDT1, TMEM259, LRRC8A, F11R, SEC24A, FBXO28, GTPBP4, RPL8, PPY, PPM1D, ZC3H7A, HSPE1, U2AF2, SLC25A39,
FEM1C, RSRC2, NCR3LG1, RPS6KB2, RPL27, NOP58, UBE2Z, GATC, KLF5, LAMP1, FTL, LOC102724428, SACS, EIF4A2, MATN3, GGT1, TIAM1, GOLGA8K, FNTA, RPN1, TNF, TNPO1, NAA15, RPL12, IFFO2,
HMGB2, SPTY2D1, TOB2, ORC6, BTG1, TSR1, BTN2A1, CDKL5, ELOVL5, TSPYL2, CDC5L, SLC41A1, SP2, RFC5, MCFD2, ADIPOR2, CDKN2AIP, MBOAT7, SPACDR, CRCP, NECAP2, TGDS, MORF4L1, PHB1, KCTD5,
PRPF38A, TK1, CFL2, SDF2L1, ZNF721, PLOD1, HGS, WDR1, RPL6, RANBP1, AEN, MARVELD2, SLC7A8, SIX4, KDELR2, LITAF, NFYA, GBP1, AKIRIN1, CKS2, SERPINA1, ZNF461, NUP50, EHD1, TNFAIP2,
NUP153, LFNG, ETS1, CTSA, NFIL3, MCPH1, NFKBIB, HSPD1, SRP14, ZNF136, TTF1, PCNT, SERINC1, PDAP1, COPS8, KRT17, CCDC47, QSER1, PWWP2A, VPS72, BCL2A1, TULP3, GALP, DNAJB2, ERI1,
CA12, SAP30BP, GPN1, EIF4G2, KDM3A, LTO1, MYH9, MICAL3, TDP2, EIF2AK3, FERMT3, PPP1R10, ATP2C1, DDX49, KRT6B, SLC39A14, NT5C3A, UPP1, SIPA1L2, RAB18, SMTN, PRPF4, RNF44, SH3RF2, SBF1,
HLA-A, CYCS, PPIB, UBE2D3, SH3BGRL, SLC20A2, CYB5B, NIP7, GNA13, RPL7A, NECTIN2, UGDH, OGA, HBEGF, SCD, FAU, C1orf116, ZNF256, FBXO3, SERINC5, RAB5B, SPATA2, STX12, MORN3, NAP1L4,
MATN2, EPHX1, NSD3, DIPK2A, RPL36, TRIM13, SMCR8, ZNF639, SEZ6, RPL39, PNN, ZC3H12A, YLPM1, ARHGAP11A, CHAF1A, GNL2, LUZP1, RPL30, ETS2, RSL1D1, LDLR, PUF60, RPS8, PABPC4, RPL35,
GLUL, KRT75, DHX9, PELI1, NKRF, ZNF830, HARS1, RPL29, JUN, MCM4, MAD2L1, FNIP1, DNAJB4, CAVIN1, KANSL2, DNAJC25-GNG10, CDH15, RBBP6, CSNK2A2, AKNA, CENPL, TLK2, GABPB1, DGKE, AATF,
PHAX, LSG1, SRP68, RBM3, WDR37, FAM53C, ERCC3, MYO10, BLOC1S2, CBFB, GABPA, SFPQ, WDR53, SPAG1, KBTBD8, RPS2, PFKFB2, GLB1L2, DR1, MTCH1, GCNA, EDN1, ZNF367, HLA-B, CANX,
PPP1R2, LTBP1, IGHMBP2, FUS, GINS2, POTEF, CD2BP2, ZNF561, LOXL3, ARFGAP1, POLR2A, LRIF1, MCM8, ZNF562, MCAM, WASF2, RPRD1B, ANKRD11, C17orf67, AACS, MLF2, RPS27, EIF1AX, HSPA1A, RAB11FIP1,
RPS3A, SOX9, PCF11, NOL8, VCX2, UBALD2, BRPF3, CCNE1, KLHL18, MPDU1, CDC45, TAGLN2, THAP10, RHBDD2, ZNF768, IKZF3, HNRNPAB, ARL5B, SMOX, HSPA1B, BCL7B, MAP1S, UHRF1, RPL10A, ATXN1L,
ZNF207, CBX1, WDR76, GGCX, ADPRHL1, CEP152, PDLIM1, RRM2, FSTL3, RPL19, CLPTM1L, CASP2, SLC35C1, GLIPR1, CPE, FAM133B, GPBP1, H2AZ1, THBS1, BANF1, RPL34, POPDC2, SLBP, HAUS3, HELZ2,
HDAC1, CSNK1D, DDX56, JOSD1, MEX3A, ACLY, RPL37, C8orf33, SCAF4, PEX12, CENATAC, ZNF212, FKBP4, ZNF845, EPAS1, NUP160, DDX5, STAM, FMNL2, VCPIP1, DNAJC5, PLP2, XRCC3, RCAN1, IER5,
ARHGAP5, LRRFIP2, CREB5, EIF2S1, RPS17, SLU7, ANKLE2, RFWD3, MIS12, ZFC3H1, FAM117A, DVL3, ZNF100, HNRNPH3, HMGCR, DCK, FAM111B, NAV2, ORMDL3, TFRC, G3BP1, PRCC, RBM42, URB2, EWSR1,
KIN, GLYR1, PMAIP1, DENND2C, GRWD1, C9orf72, POM121, PRKCSH, POLK, SRF, LARP6, MRPL13, NLE1, CCNL1, CEP95, TP53BP2, MICA, CCT2, SMURF2, SUV39H2, GNPTG, CLK3, TCF7L1, KRT80, SPNS1,
CHRNA3, JMJD6, ZFP36, NIPAL1, SIRT1, BDP1, BTAF1, TXNL4B, CNOT3, DNAJB11, TELO2, DCLRE1C, GTF3C4, UBA2, ACTA2, ZNF300, NUP62, PDIA6, FSCN1, ZNF791, BRIP1, FAM43A, EXOC8, RAD54L, KRT8,
RND3, TIMP2, FBLIM1, SLC6A11, BCL10, RAP1B, HIC2, MYLIP, ZFPM1, RPL18A, EIF3J, SLC25A6, NPM1, NMD3, PPP2CA, ICOSLG, ADAP2, OTUD4, HSPB1, SH3BGRL2, MTA2, KIRREL1, PDCD11, NUDC, RNF38,
OGFOD1, CNTROB, IKZF5, B4GALNT4, NDEL1, GADD45B, CENPT, SGTA, ZNF281, PPP3CA, TGFBI, GPHRA, ZNF202, ADM, GLS2, ARID4B, DHCR7, ISG20, KRT18, PDRG1, TDG, FCHSD1, PRR13, ZFYVE27, PLCD3,
HLA-E, RBM4, NUAK1, TNFRSF19, HSP90AB1, TYW3, CTPS1, MAPRE1, CYTH1, FAM241B, STMN1, TOX4, ANLN, CNN1, PIM2, BAG3, CCDC50, UBE2S, PGM3, HCCS, NCS1, B4GALNT3, ARL5C, MGARP, RAD18,
HSPA6, USPL1, ELOVL7, ZNF263, RNF139, SPSB1, POLR2C, PA2G4, OGFR, RPS27A, SLC25A15, SGK1, ZCCHC8, KCNK5, RBM39, RPS16, BRD1, HEG1, SAV1, F2RL1, SET, CLSPN, TMEM41A, INAVA, AP5Z1,
ANKRD33B, BYSL, TCERG1, CD83, STX18, DMAP1, AHSA1, ZNF90, SLC35E1, POLA1, BCAS4, ZNF761, HMGB1, ZBTB21, DYNLL1, TUBA1C, KLHL15, ZNF829, PLEKHB2, IL1RAP, ZSCAN26, ZNF736, IL32, CD81, CDC50B,
PURB, ZNF888, KPNB1, UTP4, RRAS2, NUCB2, DDX55, PGF, EIF3H, SREK1IP1, ZFTA, INO80D, CCT7, SFT2D2, RFC2, IL10RA, NFKBIZ, JMJD1C, RPL9, SCYL1, LYPD3, DHFR, RPS11, PCSK6, PPTC7,
MICB, DDX39A, CD44, RASSF1, RBM48, TRIM28, RPS6, YY1, TRAFD1, DNAJA1, PES1, IPO7, BICD2, PANK2, TBCC, PLEKHN1, LAMP3, RPSA, PLEKHO1, CCL26, UBAP2L, GPATCH3, LYSMD3, ZNF695, DFFA,
STX5, SPATS2L, WIZ, KITLG, ILF2, SMURF1, TENT2, CTR9, CENPN, FOXO1, INIP, DLST, PPP2CB, TARDBP, CHMP4C, ZNF451, CMYA5, IBA57, JUP, EEF1D, HELLS, CACTIN, SF3B4, PCBD1, NXF1,
CSRNP2, PRPF38B, ASB6, IDS, TENT5A, UGCG, PRNP, IDI1, PABPC1, RBM15, OAZ1, DNAJC8, DNAJB9, C12orf75, GCH1, CPSF1, DNAJA4, ARL8B, MCL1, RHOF, FAM216A, HCFC1R1, ZNF703, SLC2A8, RPS3,
COTL1, DNAJB1, MSL2, GTF2H3, RPL7, MCM10, COX4I1, NUP54, OSBPL3, NME2, DNTTIP2, POLE3, ZC3H3, ZNF92, NOL4L, CREBRF, MYT1, RANGAP1, CDCA5, EIF3B, CASP7, HSBP1, RASA2, RPS5, RAB22A,
MSH6, NCAPH2, EIF5, MIER3, LAMC2, TOMM20, MOSPD2, MBD4, WDHD1, ISOC2, NUFIP2, DSCC1, MYL9, SNAI1, LDLRAD3, DCAF1, ZNF12, SLC8B1, RNF4, CHCHD2, UBB, RBM27, ZBTB43, SH3D19, WAC,
FXR1, MAP1LC3B, TRIO, CALD1, SNAPC4, GLO1, SORBS1, DDX3X, RPL5, CDK12, IVL, RPLP1, PLK4, ZDHHC18, SETX, CHST1, MAGOHB, KRT81, SUMO1, MAFF, ATAD2, CHERP, XPO6, TRMT10C, HSP90AA1,
TOPBP1, ALOXE3, ZNF486, RAI1, ANXA5, ZNF430, STMN4, PITRM1, EMC4, RNF6, MSX1, PDIA3, RPL15, NCAPG2, ZFP91, ACSL4, HERPUD1, SRRT, SCAF1, TPX2, PLOD3, NSDHL, SUPV3L1, ITGA2, SNRPB,
NABP1, MYBL2, GTF3C5, PHLDB2, CDC37, RC3H1, TMSB10, MSTO1, OTUD3, CCT4, TTC1, BRD8, ATF4, TPD52, PITHD1, PAIP2, BAZ1B, BAG1, IL12A, TXNRD1, DBNDD1, GJD3, MAGI1, BCL2L11, SNX3,
BRD2, PTK2B, STK38L, AZIN1, C12orf43, ARPC5L, KAT2A, RTN4, ALYREF, LMAN2L, P4HA1, SUPT6H, GMEB2, EDC4, ECT2, RGS2, MED17, MCM7, EPC1, APOBEC3B, CHMP1B, RPL14, TUFT1, ABL2, CDK5R1,
PPRC1, TUSC2, SMN1, DNMT3B, OCIAD2, RPL21, LATS2, SF3B6, UTP11, ZNF250, RIMS4, ARRDC4, B4GALT5, NPC1, FLNA, NAA50, CAMLG, RNF138, MAPK6, SRSF6, HSPH1, SON, CD59, IRF6, ZNF778,
BRIX1, RPL35A, MRGBP, DAND5, ZIM3, CRELD2, LDAF1, ZNF574, HSPB8, RBSN, SRC, CCNK, YTHDF1, UCK1, KBTBD4, STX1A, MKI67, MVD, CPNE7, SESTD1, RPS15, SYNGAP1, FGFR1, ZNF286A, ATF7IP2,
FBXO30, ZNF649, RAD21, DDX23, FLNC, SMG8, CRNKL1, NOTCH1, DPYSL3, SLC7A6OS, MRM2, RANBP6, RPS24, ZNF93, WDR4, DNAJC25, RIPK4, C4orf54, MLEC, TAF1C, TUBB2A, SRPRA, SDC4, CAPN15, GAN,
RPL36A, SEC62, DDX6, C3orf38, EIF3C, CREBBP, ID2, MED10, SUMO2, EEF1B2, RPS7, KHSRP, SLC2A6, CDC6, SIPA1L1, PIP5K1A, PPP1R15B, PLPBP, CCDC59, H2AX, SPRY4, STIP1, POM121C, DUSP12, KLHL8,
MXD1, MRPL4, NUP58, SP6, SLC19A1, SPOUT1, RPS19, TGFA, YWHAG, NOP56, SLC31A1, RBBP5, SMC3, ZNF567, CCDC121, TWNK, DDX24, CALR, MYO1E, MTSS2, EPC2, ZNF506, KRT6A, MRTO4, PHLDA1,
CNIH1, MED28, NUP155, KLC3, DDX41, SRSF2, CRTC2, TRMT61A, TUBA1B, DDX42, CHEK1, CACYBP, ELOF1, ZNF600, NRBP1, FLVCR1, ZNF189, CCDC117, SCARF2, SART3, HES6, GOLGA7, CORO1C, PPID, HEXIM1,
YOD1, TPM1, HOMER2, ETNK1, FASTKD5, SERP1, HKDC1, USP36, NXT2, SELENOW, FAM13B, AMMECR1L, APP, CDR2, PHGDH, PCDH9, GPATCH8, CCNE2, PYDC1, RPL32, ACYP1, CLASRP, YKT6, PSMD12, SAR1B,
CDCP1, PPP1R15A, FBXO45, NSUN2, GET4, VCX, ETV3, DYRK3, RPS10, TRIM39, IL33R, MAFG, RCE1, SERPINH1, PPIF, ULBP3, CCAR2, ITGA6, GADD45A, RPS23, PUM1, CCT5, DUSP7, ERRFI1, FSTL1,
DEF8, CPSF6, CCP110, TNS4, ISG20L2, ADCY7, ZBTB2, RAI14, MICOS10-NBL1, CCDC137, FRMD6, ATP13A3, MAP3K12, SMN2, SLC25A44, UPF1, ZNF669, MSMO1, MDK, ADGRF4, DHX34, ABCB1, COLEC12, CSNK1E, SRRM2,
RPS14, SELENOK, PCLAF, CENPU, CSRP1, ANKRD40, PCDHB11, SOD1, EREG, RPS20, SDE2, ACTL6A, POLD3, TCP1, EAF1, BZW1, CKLF-CMTM1, PRDM2, SEC14L1, ARNT2, VCPKMT, CXCL8, GRPEL1, RSL24D1, PPP1CC,
ZNF121, TRA2B, SLC38A1, RPS15A, SLC25A25, ASPH, FGFR1OP2, HNRNPUL1, PLAGL2, TOR1AIP2, THUMPD1, PDCD6, SAMD4B, UXT, CYTH2, DCAF15, STK40, DDA1, RND1, CHUK, RABGEF1, HSD17B1, E2F7, POLDIP3, MATR3,
TSR2, RPS13, QTRT2, MBIP, FAM91A1, PIGA, RIPK2, NIPAL3, PGK1, TSLIG2, NEDD1, SRSF3, E2F4, SPAG5, PISD, SPINDOC, SNX11, TNFAIP8, TERF2, HSD17B7, WBP2, DAPK3, CDON, DDX20, RRP1B,
ACTN4, STARD7, NSUN5, ZFAND2A, MPP3, FHL2, PPP2R1B, GMNN, ZNF598, GPRC5A, ZNF165, COL1A1, MCM6, FAM107B, TNFRSF10B, PTGS2, ARID3B, SUCO, USP53, ITPR3, RACK1, CALCA, FN1, HMGCS1, TOM1L2,
RBM8A, TMF1, SLFN5, TTC4, ZNF394, CLU, LARP4, SETD2, GNAS, CCNB1IP1, ANKRD52, OSGIN1, PRPF3, NCF2, IMP4, DAXX, PALM2AKAP2, HSPA8, DNAJB6, PFDN2, SUPT4H1, MAP3K8, KAT7, ZNF134, KCNH8,
EI24, PDLIM5, DEDD2, CD55, TP53INP2, MASTL, AGO2, TICAM1, CCL20

Study: GSE123638, GSE123639
